# K562 MK-5108 100NM 24H

Organism: Homo sapiens
Source: Enrichr library Sciplex Drug Perturbation Signatures 2025
Set type: genes differentially expressed after treatment with a drug or compound
Resource: https://jaspar.elixir.no/

Up-regulated or higher (499):
NUMA1, STEAP1B, ABHD5, ANKRD28, ZC4H2, SSX2IP, G2E3, POC5, PARG, ZDHHC14, SUPT16H, PRIM2, MAU2, INO80D, AHI1, NFATC2, ACADM, YBX1, MAGI3, LIN9, CCDC32, NUP98, HP1BP3, GEN1, SLC25A13,
CAMKMT, HMGCR, EZR, STAU1, FANCA, TNPO2, DBF4, MACROD1, NOA1, ASPM, HIPK2, LARS1, CEP250, NCAM2, ABO, CCT2, ZC3H4, KDM6A, DCTD, TSG101, PPP1R12A, LINS1, SNX8, PDE3B, SLC25A37,
WDTC1, NBEAL1, GABPB2, RPS11, USP33, RPAP1, RPS21, ACVR2B, PAN3, NPL, NUP62, RPS9, PDLIM5, FBXL13, RPTOR, HMMR, PIGU, GLG1, HNRNPH3, SMARCC1, RELN, UBR4, SUMF1, ST3GAL2, KSR1,
NETO2, GALNT10, HBA2, TMEM164, TYW1B, NPRL3, CDC27, AFF1, PHF19, TADA2A, FHIT, INTS1, HYOU1, RNGTT, HLA-E, AGPAT4, NCBP3, EHBP1, YWHAE, UBA2, WDR12, ARHGAP21, HSPA8, WNK1, PPP1R9B,
CWC27, TTL, CFAP251, CCNT1, ARHGAP11B, RICTOR, DGCR2, PSMA1, PI4KA, CBX5, AREG, MTCL2, THRB, CENPF, UBE2D3, COMMD1, CUX1, BABAM2, SLC25A25, GPBP1L1, MLXIP, MOB1B, RBSN, RIPOR3, EIF3J,
CSE1L, RNF149, PHACTR4, CDK5RAP2, GPBP1, UBE2H, COQ10B, PHKB, ATF7IP2, ATL2, EEIG2, BCAS3, SPTLC2, PPIG, GSK3B, MARK2, SZT2, WDR70, COMT, CHEK2, CDC25C, ZNF7, EPB41, MAD1L1, AURKA,
TGFB1, CMC4, CD44, BAZ1A, ATP11A, ZFC3H1, PAXBP1, POM121C, RAB31, PIAS1, QSER1, VCP, PRAME, OXCT1, ZFAND6, ATP9B, PRC1, RPRD1A, ATG5, PCNT, TTC21B, ARHGAP18, MAP4K3, PRRC2B, TBK1,
IST1, USP40, SUSD1, NSUN2, SNX6, INSIG1, PHIP, UBXN7, YIF1B, ENSA, ZNF451, PHF20, TPX2, WNT5B, NUCKS1, PACS1, FRA10AC1, EIF2B3, NSMCE1, BDP1, ACTR3C, RNF4, KIF14, CENPE, MUSK,
ACER3, KIF4A, PPP2R5C, ESR1, PTPRA, ARL6IP1, ATP2A2, HBA1, BLTP3A, UBR1, CENPB, DCAF16, CSNK1A1, RPL31, ENTR1, CNNM2, RMDN3, DENND4A, FKBP5, SEC13, PTDSS2, CDCA2, MARCHF7, ATG7, SLC11A2,
KIF11, PTH2R, SCAND3, STRN3, ARHGEF2, REST, RBL1, TXN2, SMARCA5, USP3, XPO1, KIF2C, GATA1, SAPCD2, NUDT4, SLC20A2, HMGA1, CCDC14, TNK2, BLTP2, FARP2, NCLN, CD320, G3BP1, CCT4,
UBE2M, OGA, TTI2, DNAJC6, RPS2, ESRRB, N4BP2L2, RPL23, TSPAN5, MDK, USP15, QPRT, ABCC4, RPS6KC1, TIMP1, CTSB, ANK1, BLM, PTPRJ, PAFAH1B1, FBXO42, TPD52L1, GDNF, TRAPPC12, ATE1,
MRTFA, RPL5, SRGAP2C, SPTB, DHX30, HPCAL1, DPP8, CCAR1, ZNF652, KDSR, ACSS2, RAB10, R3HCC1L, ACO2, GMPR, CNOT10, CUL5, PSMD1, CLSTN1, SPC24, TRIM4, KLHDC4, PTK2B, RPLP1, GRB2,
RSL1D1, CHFR, TFDP2, SPG7, PPIL3, PPP6R3, LTBP1, TDRD3, ZER1, SMC4, MSR1, CLCN6, SLC25A23, ANKRD17, JUP, RPS5, ZBTB35, FAM178B, ELL2, EPS15, FNBP4, PCNA, LIMD1, EXO1, CNST,
RHCE, HBZ, RPS27, PMS2, MAPKAPK2, TMOD1, EFNA5, NCAPD2, SLC25A21, SAMD4A, DENND4C, SMAD2, THOC2, SETX, RAD18, KAT6B, HNRNPA1, RPL19, HBS1L, DNM2, RNF38, CHST11, ZNF440, FRYL, SAFB,
FXYD5, SPECC1, NDUFV1, HNRNPU, HSPG2, KLHL20, IFITM2, KIAA0319L, PTK2, RANBP1, ZNF282, GNPDA1, ABCA7, GDE1, BUB1B, HBG2, LIN52, KRT8, NAA25, PDPK1, RCOR1, VRK2, CDC5L, NDC80, MAP3K5,
ARHGAP6, DEPDC5, ASPH, UQCRH, BIRC5, CENPP, RPS17, USP22, HERC4, RAPGEF1, AKAP10, MLLT10, MKI67, NCKAP1, CKAP5, IMMP1L, RPS4X, GRIN2D, TBC1D5, ARHGAP35, WRN, CDCA8, HBG1, DOT1L, SPAST,
SIMC1, EIF3A, GSE1, STXBP5, PDIA5, NAPB, ACTR2, HSPB1, RSRP1, ANP32A, NUP153, P4HA1, ROBO2, STXBP2, RHD, SMAD3, PLCL1, CYRIB, RACK1, NRDC, LDLR, KPNA3, DGLUCY, TTC17, VPS29,
SHLD1, RREB1, UPF2, RBM10, TRPC1, EXOC4, HBE1, KLHL13, PCDH9, HS2ST1, PXDN, AFG2A, SLTM, TACC3, NSMAF, IQGAP2, SET, TENT2, MCCC2, ERI3, PDZD8, ITPR1, ST3GAL3, IGF2BP2, MAST2,
NLRP1, KNL1, SPATS2L, LARP1, CEP192, CMC1, TRIP12, MRTFB, WASHC4, SFXN4, PDHX, TAX1BP1, EIF3G, PARN, TFR2, MTIF2, RCSD1, HEATR1, ACAD10, MED13, SLC2A1, VWDE, KIF21A, FARSA, MKLN1,
FARSB, HDAC2, DLGAP5, ZNF251, RTF1, CCNB2, FBXO22, NOC2L, PPP3CB, MAML2, TANGO2, ANXA4, LMNA, PLIN3, PEAK1, RPL37A, RBM26, XKR3, GRAMD1A, ERC1, ZEB2, HSP90AB1, HMG20A, CSDE1

Down-regulated or lower (499):
EZH2 DCP1A INTS9 ARFIP1 CRK PSMB2 DIAPH1 GMDS LRP12 HMGCL PDIA3 SIK3 ACTR3 SMAP1 STAG2 AGO2 UBE2J2 AHCYL1 ASXL2 PSMD5 MCPH1 ASXL1 IMMP2L SPRED2 ADGRB3
SENP7 PTBP2 EPB41L5 PTPRB CLTC TPI1 TBC1D4 GLCCI1 EIF4G3 RPRD1B NR2F2 LRSAM1 RHOT1 LSG1 TPST2 SETD2 TANC2 RPL27A AUH CERS2 LRRFIP1 LRP8 ATP6V0A1 SEC63 MAP1B
EIF3M UQCRC1 SH2B3 DOCK11 ODR4 SLC35D4 DKC1 OLA1 CMBL STRIP2 TASOR2 FAM135A CREB3L2 PHF3 ACTN4 HSP90B1 MAN1A1 SETD3 SLC6A6 ZNF609 NIBAN1 SLC38A1 WAC DNAJC11 RPS6
KMT2A ITGB5 DNPEP USP54 SACK1A ACOT7 MFN2 MARCHF6 TMEM181 OTUD7B CNOT4 MACF1 SGMS1 SIPA1L1 MAN2A1 KDM2B IQGAP1 ERBIN LNPEP CELF2 LYRM4 RPL12 MOB3B MED13L SEC61A1
SLC39A11 CCDC91 YWHAQ SNRPB NIPBL VRK1 RNPS1 MYO1D AKAP11 PLD3 ASAP1 PDSS2 MARCHF3 DYNC2I1 POGZ ST3GAL1 CAPZB PKP4 OPA3 DCHS2 FOXP1 UBR2 TMEM108 ENOSF1 FAF1
APLP2 USP32 OSBPL9 PRPF38B ZNF175 SORCS1 CCND3 POLR2B CALN1 SFTPA2 VPS13A TTF2 CEP85 PRKDC KPNA1 RPL30 SEC24D LONP1 KCNQ5 TMBIM6 TET1 CEP57 ANAPC1 BRIP1 PITRM1
WDR33 RTN4 PIP4K2A LARP4 CTCF CTBP2 ETV6 APOC1 FYB1 TUBB MCEE MTDH SFT2D2 SPPL3 SRPK2 SMYD3 CEP290 TET3 MZT2B RNF145 ELOVL6 SLC25A3 GNPAT GOSR1 E2F2
FTL ZNF146 DYRK1A MAGT1 SZRD1 CTDSPL2 SCAF1 TCERG1 PBRM1 NEDD4L FGF13 GMPS SREBF2 ALDH1A2 SKIC3 HYCC2 KDM5B PHC3 ADAMTS14 CHD4 N4BP1 ARL5A ACAP2 SNX9 ILRUN
AK8 CCNY GATA3 REPS1 HOOK3 SCMH1 POT1 GGT7 SPOP RORA SON SEC14L1 RBM41 GSPT1 RHBDD2 CENPC TMPO KIDINS220 ZMYND8 VMP1 SCN9A ELOF1 GLRX3 ITGAV EEF1D
FAM13A TYK2 TMEM209 STAU2 RFX2 MEIS2 NFATC3 MYCBP2 XRCC4 TTC7B SENP5 NAE1 ANXA11 CDCP1 KYAT3 GPHRA DFFA CERS6 CCT7 MAPK1 MFSD11 PPP1R16B RASSF3 MCUR1 MAPK8
MON2 BRD2 NIBAN2 RRAS2 H4C3 BCAT1 GPATCH4 RCC1 CLASP1 WASHC5 PPP2R5A CRKL PPM1G SRGN FOXK1 CHD9 CCDC88A DHX37 COG5 FOXK2 WWOX PUM1 ZMIZ1 PRCC SMIM44
USP6NL AFDN REV3L ADAMTS3 MYB FBXL2 SLC25A43 CAMK2G VCL PICALM ARHGEF12 TMEM165 ABL1 RPS14 FNIP2 SELENOI RABL6 PCSK7 SPG11 HNRNPK UBXN4 KANSL1 PHTF2 GALNT5 RPS16
MRPS18B RHOC XIAP ZNF106 MRPL13 LCOR ZDHHC20 SSBP2 DCAF5 ZNF367 CSPP1 SYNRG LSM8 PSME4 FNDC3B SLC30A6 CSTPP1 CCNI CEP350 PPP4R1 TES CASK NQO2 FOXO3 NDFIP1
PCED1B RABGAP1L NPTN CHD3 OGT NUP210 PRRC2C SPTBN1 ADGRV1 SMC1A COPB1 IGF2BP3 NFATC2IP PDIA4 ITGA5 VIM RNF169 ZCCHC14 GNGT1 BCOR PARD3B HACE1 CTSD SND1 NMU
MYT1 ARHGAP24 KMT2E MED15 FASTKD1 RAB7A UBN2 DLK1 GART HADHB CDC42SE2 NLK HUWE1 LMTK2 SMURF2 NBAS SEC31A NACC1 AKR1C1 METTL15 PRR14L ATAD2 PPM1E MINDY2 SLC38A10
RAB11FIP1 MIDEAS P4HB ACBD6 MAPKBP1 VPS4A RUFY2 GFPT1 FPGS ZFR TAF15 ATP6V1E1 MDN1 AP3B1 WDR44 CDC73 RPL37 HNRNPF HMGCS1 KIF2A TK1 TANK PSMD2 SEMA3A ZNF804B
MFGE8 GOLGA4 RHEB AP2B1 NDC1 PKM RBM6 FBXO34 PCM1 MYO16 H2AC6 FLNA TRIM27 IARS1 GULP1 BRWD1 RAD54L2 PDS5A RYBP ZSCAN5A ANKRD11 PTPN4 TNRC18 POLK RC3H2
BAZ1B GPR137 AAK1 STIL DMWD HSPA5 PRKRIP1 ANKLE2 BAZ2B UBE2R2 PLEKHA5 CYP20A1 CFAP161 HNRNPC ZNF318 NFIA TNNT1 PSMB5 SLC38A2 PRKCSH QKI AFF4 CANX YARS1 NR6A1
NUDC COPS5 TOPBP1 GOLGA2 EXOC3L2 TRPC4AP PROC ZC3H7A ARL15 DIXDC1 NFAT5 ATP6V1A NUCB1 VEZT RAD21 ELP2 DDX6 SLC2A3 CEP85L AHCYL2 AOPEP TMED3 NPEPPS PRR16 PRPSAP2
TTC13 GOT2 MCM4 SLC33A1 NELFA DTNBP1 TTC3 UBTF BRD4 RHOBTB3 ZFAND3 PDE4A GDA CMTM4 LAPTM4B EIF2AK4 STK24 VHL ZBTB20 NDE1 SETD5 ANTXR2 TMEM41B SLC6A8
